Organism: Homo sapiens
Source: Harmonizome dataset CMAP Signatures of Differentially Expressed Genes for Small Molecules
Set type: small molecule perturbation
Association: gene-small molecule associations by differential expression of gene following small molecule perturbation
Measurement: gene expression by microarray

Increased expression (100):
ADH6 AIRE ALOXE3 APBB2 APOH APPBP2 ARID5A AUTS2 BGN BTG2 CACNG4 CAMK2B CD79B CDH15 CDK5R2 CLTC CMAHP CNKSR2 COL14A1 CPB2 CPN2 CYP2A6 DDIT4 DDN DLG4
DPF3 EDN3 EDNRA EDRF1 EFS EREG FABP3 FCN1 GAL3ST4 GPR63 GUCA1B HBS1L HERPUD1 HMHB1 HOXA7 HTR1B HTR1D HTR4 IGFBP7 IHH IL1R1 IL1R2 KCNC1 KIAA0485 KIF25-AS1
KLK13 LRRC2 LRRC75B LY9 MAP2K7 MAPK10 MAPK8 MARK4 MCF2L MRC2 MYCL MYF5 MYOZ1 NCR2 NPHS2 NPR1 OLR1 OR7E24 PAK4 PBOV1 PML PMS2P4 PODXL2 PRAF2 PRDM14
PRDM9 PSG4 PTPRR RAPGEF5 SIX3 SLC12A4 SPOCK2 SRGAP3 STATH STK3 SYK TCIM THEMIS2 THPO TNFRSF13B TNS4 TRD UBA7 VNN2 VPS9D1 WNT5B YWHAH-AS1 ZMAT4 ZNF407 ZNF710

Decreased expression (98):
- AFAP1 (actin filament associated protein 1)
- AIM2 (absent in melanoma 2)
- AK5 (adenylate kinase 5)
- ANKFY1 (ankyrin repeat and FYVE domain containing 1)
- ANP32A-IT1 (ANP32A intronic transcript 1)
- ANXA10 (annexin A10)
- ARRB2 (arrestin beta 2)
- BEX4 (brain expressed X-linked 4)
- BGLAP (bone gamma-carboxyglutamate protein)
- C1orf35 (chromosome 1 open reading frame 35)
- C22orf46P (chromosome 22 open reading frame 46, pseudogene)
- CARD8 (caspase recruitment domain family member 8)
- CDH10 (cadherin 10)
- CDHR2 (cadherin related family member 2)
- CES3 (carboxylesterase 3)
- CHRM3 (cholinergic receptor muscarinic 3)
- CINP (cyclin dependent kinase 2 interacting protein)
- CLDN1 (claudin 1)
- CNN1 (calponin 1)
- CWF19L1 (CWF19 like cell cycle control factor 1)
- DLK2 (delta like non-canonical Notch ligand 2)
- DOK5 (docking protein 5)
- DUSP8 (dual specificity phosphatase 8)
- ERCC4 (ERCC excision repair 4, endonuclease catalytic subunit)
- ERO1B (endoplasmic reticulum oxidoreductase 1 beta)
- FBRS (fibrosin)
- FGF20 (fibroblast growth factor 20)
- FUZ (fuzzy planar cell polarity protein)
- GALK1 (galactokinase 1)
- GID4 (GID complex subunit 4 homolog)
- GLS2 (glutaminase 2)
- GNB1L (G protein subunit beta 1 like)
- GNL1 (G protein nucleolar 1)
- GNL3LP1 (G protein nucleolar 3 like pseudogene 1)
- GPATCH2L (G-patch domain containing 2 like)
- H1-4 (H1.4 linker histone, cluster member)
- HERC6 (HECT and RLD domain containing E3 ubiquitin protein ligase family member 6)
- HESX1 (HESX homeobox 1)
- HOXB9 (homeobox B9)
- IDI2-AS1 (IDI2 antisense RNA 1)
- IL12A (interleukin 12A)
- IL36RN (interleukin 36 receptor antagonist)
- INCENP (inner centromere protein)
- IPO8 (importin 8)
- IRAK4 (interleukin 1 receptor associated kinase 4)
- KANSL3 (KAT8 regulatory NSL complex subunit 3)
- KCNN1 (potassium calcium-activated channel subfamily N member 1)
- KIAA1549L (KIAA1549 like)
- KIF13A (kinesin family member 13A)
- KLRG1 (killer cell lectin like receptor G1)
- KMT5A (lysine methyltransferase 5A)
- LMCD1 (LIM and cysteine rich domains 1)
- LOC257152
- LOC730101 (uncharacterized LOC730101)
- LRRC37A4P (leucine rich repeat containing 37 member A4, pseudogene)
- LY6G6C (lymphocyte antigen 6 family member G6C)
- MAGEA3 (MAGE family member A3)
- MAGEA6 (MAGE family member A6)
- MED31 (mediator complex subunit 31)
- MTNAP1 (mitochondrial nucleoid associated protein 1)
- MX1 (MX dynamin like GTPase 1)
- OR2F1 (olfactory receptor family 2 subfamily F member 1)
- PALM (paralemmin)
- PARP3 (poly(ADP-ribose) polymerase family member 3)
- PCDHGB5 (protocadherin gamma subfamily B, 5)
- PHEX (phosphate regulating endopeptidase X-linked)
- PIP (prolactin induced protein)
- PLCD1 (phospholipase C delta 1)
- POLL (DNA polymerase lambda)
- POM121 (POM121 transmembrane nucleoporin)
- PPL (periplakin)
- PTPN14 (protein tyrosine phosphatase non-receptor type 14)
- QPCTL (glutaminyl-peptide cyclotransferase like)
- RGS17 (regulator of G protein signaling 17)
- RNF122 (ring finger protein 122)
- RPGRIP1L (RPGRIP1 like)
- RPH3AL (rabphilin 3A like (without C2 domains))
- RPUSD2 (RNA pseudouridine synthase domain containing 2)
- SAYSD1 (SAYSVFN motif domain containing 1)
- SCEL (sciellin)
- SCYL2 (SCY1 like pseudokinase 2)
- STAG3L4 (STAG3 cohesin complex component like 4 (pseudogene))
- STRN (striatin)
- SUGCT (succinyl-CoA:glutarate-CoA transferase)
- TANC2 (tetratricopeptide repeat, ankyrin repeat and coiled-coil containing 2)
- TEDC2 (tubulin epsilon and delta complex 2)
- THRAP3 (thyroid hormone receptor associated protein 3)
- TMEM8B (transmembrane protein 8B)
- TRAC (T cell receptor alpha constant)
- TUT1 (terminal uridylyl transferase 1, U6 snRNA-specific)
- TXLNG (taxilin gamma)
- WDCP (WD repeat and coiled coil containing)
- WNT1 (Wnt family member 1)
- YY2 (YY2 transcription factor)
- ZNF41 (zinc finger protein 41)
- ZNF528 (zinc finger protein 528)
- ZNF711 (ZFX family zinc finger ZNF711)
- ZNF93 (zinc finger protein 93)

Gene list: procyclidine-4233
